Gene set: 5248896-955
Species: Homo sapiens
Database: Harmonizome dataset CMAP Signatures of Differentially Expressed Genes for Small Molecules
Set type: small molecule perturbation
Association: gene-small molecule associations by differential expression of gene following small molecule perturbation
Measurement: gene expression by microarray

Increased expression (98):
- ADGRE5 (adhesion G protein-coupled receptor E5)
- ALDH1A3 (aldehyde dehydrogenase 1 family member A3)
- ALPK1 (alpha kinase 1)
- ANP32A-IT1 (ANP32A intronic transcript 1)
- APC (APC regulator of Wnt signaling pathway)
- ATOSB (atos homolog B)
- BORCS6 (BLOC-1 related complex subunit 6)
- BTG2 (BTG anti-proliferation factor 2)
- CLEC4M (C-type lectin domain family 4 member M)
- CYP1A1 (cytochrome P450 family 1 subfamily A member 1)
- CYP1A2 (cytochrome P450 family 1 subfamily A member 2)
- CYP1B1 (cytochrome P450 family 1 subfamily B member 1)
- CYP26A1 (cytochrome P450 family 26 subfamily A member 1)
- CYP2R1 (cytochrome P450 family 2 subfamily R member 1)
- DHRS3 (dehydrogenase/reductase 3)
- ELF3 (E74 like ETS transcription factor 3)
- EMID1 (EMI domain containing 1)
- EXOC7 (exocyst complex component 7)
- FAM30A (family with sequence similarity 30 member A)
- FGFR2 (fibroblast growth factor receptor 2)
- FHL1 (four and a half LIM domains 1)
- GON4L (gon-4 like)
- GREB1L (GREB1 like retinoic acid receptor coactivator)
- GSTCD (glutathione S-transferase C-terminal domain containing)
- H2BC11 (H2B clustered histone 11)
- HBEGF (heparin binding EGF like growth factor)
- HEMK1 (HemK methyltransferase 1, mitochondrial release factors N(5)-glutamine)
- HFE (homeostatic iron regulator)
- HIGD2A (HIG1 hypoxia inducible domain family member 2A)
- HLA-J (major histocompatibility complex, class I, J (pseudogene))
- HOXA5 (homeobox A5)
- HOXC13 (homeobox C13)
- IDI2-AS1 (IDI2 antisense RNA 1)
- ITFG2 (integrin alpha FG-GAP repeat containing 2)
- ITGB1 (integrin subunit beta 1)
- KCNN4 (potassium calcium-activated channel subfamily N member 4)
- KLF2 (KLF transcription factor 2)
- LOC644450
- LPIN1 (lipin 1)
- LZTR1 (leucine zipper like post translational regulator 1)
- MAP3K1 (mitogen-activated protein kinase kinase kinase 1)
- MAP3K12 (mitogen-activated protein kinase kinase kinase 12)
- MAP3K8 (mitogen-activated protein kinase kinase kinase 8)
- MAPKBP1 (mitogen-activated protein kinase binding protein 1)
- MBD1 (methyl-CpG binding domain protein 1)
- MED6 (mediator complex subunit 6)
- METTL5 (methyltransferase 5, N6-adenosine)
- MVK (mevalonate kinase)
- MYO1F (myosin IF)
- MYOZ3 (myozenin 3)
- N4BP2L2 (NEDD4 binding protein 2 like 2)
- NAA11 (N-alpha-acetyltransferase 11, NatA catalytic subunit)
- NAAA (N-acylethanolamine acid amidase)
- NAIP (NLR family apoptosis inhibitory protein)
- NPC1 (NPC intracellular cholesterol transporter 1)
- NRF1 (nuclear respiratory factor 1)
- NUPR1 (nuclear protein 1, transcriptional regulator)
- OVOL2 (ovo like zinc finger 2)
- PDCD6 (programmed cell death 6)
- PIP5K1A (phosphatidylinositol-4-phosphate 5-kinase type 1 alpha)
- PLD2 (phospholipase D2)
- PPIL2 (peptidylprolyl isomerase like 2)
- PSG9 (pregnancy specific beta-1-glycoprotein 9)
- PTDSS2 (phosphatidylserine synthase 2)
- PTGS1 (prostaglandin-endoperoxide synthase 1)
- PVT1 (Pvt1 oncogene)
- RAB32 (RAB32, member RAS oncogene family)
- RDH11 (retinol dehydrogenase 11)
- RHOQ (ras homolog family member Q)
- RNASEL (ribonuclease L)
- RXRA (retinoid X receptor alpha)
- SCARB1 (scavenger receptor class B member 1)
- SCUBE2 (signal peptide, CUB domain and EGF like domain containing 2)
- SIK3 (SIK family kinase 3)
- SKIC8 (SKI8 subunit of superkiller complex)
- SLC12A5 (solute carrier family 12 member 5)
- SLC22A4 (solute carrier family 22 member 4)
- SLC7A11 (solute carrier family 7 member 11)
- ST14 (ST14 transmembrane serine protease matriptase)
- STRN (striatin)
- TAF9B (TATA-box binding protein associated factor 9b)
- TAPBP (TAP binding protein)
- TMCO6 (transmembrane and coiled-coil domains 6)
- TMPRSS2 (transmembrane serine protease 2)
- TNFAIP3 (TNF alpha induced protein 3)
- TRAPPC14 (trafficking protein particle complex subunit 14)
- ULK2 (unc-51 like autophagy activating kinase 2)
- URB1 (URB1 ribosome biogenesis factor)
- USB1 (U6 snRNA biogenesis phosphodiesterase 1)
- VCPIP1 (valosin containing protein interacting protein 1)
- WASL (WASP like actin nucleation promoting factor)
- ZFP36L1 (ZFP36 like 1 zinc finger CCCH-type)
- ZNF10 (zinc finger protein 10)
- ZNF3 (zinc finger protein 3)
- ZNF444 (zinc finger protein 444)
- ZNF571 (zinc finger protein 571)
- ZNF767P (zinc finger family member 767, pseudogene)
- ZNF79 (zinc finger protein 79)

Decreased expression (97):
- ABHD17B (abhydrolase domain containing 17B, depalmitoylase)
- ALDOC (aldolase, fructose-bisphosphate C)
- ALKBH4 (alkB homolog 4, lysine demethylase)
- AMOTL2 (angiomotin like 2)
- ARID3A (AT-rich interaction domain 3A)
- ATP7B (ATPase copper transporting beta)
- BRAF (B-Raf proto-oncogene, serine/threonine kinase)
- DBR1 (debranching RNA lariats 1)
- DDX31 (DEAD-box helicase 31)
- DESI1 (desumoylating isopeptidase 1)
- E2F8 (E2F transcription factor 8)
- EFHD2 (EF-hand domain family member D2)
- EHHADH (enoyl-CoA hydratase and 3-hydroxyacyl CoA dehydrogenase)
- EPN3 (epsin 3)
- FAAH (fatty acid amide hydrolase)
- FANCE (FA complementation group E)
- FAR2 (fatty acyl-CoA reductase 2)
- FZD2 (frizzled class receptor 2)
- GHR (growth hormone receptor)
- GIT1 (GIT ArfGAP 1)
- GLCE (glucuronic acid epimerase)
- GNAZ (G protein subunit alpha z)
- GNB1L (G protein subunit beta 1 like)
- GPR87 (G protein-coupled receptor 87)
- GTF2I (general transcription factor IIi)
- GTPBP8 (GTP binding protein 8)
- H1-2 (H1.2 linker histone, cluster member)
- H2AC14 (H2A clustered histone 14)
- H2BC6 (H2B clustered histone 6)
- HIRIP3 (HIRA interacting protein 3)
- HSPBP1 (HSPA (Hsp70) binding protein 1)
- IGFBP6 (insulin like growth factor binding protein 6)
- IRF6 (interferon regulatory factor 6)
- ITGA2 (integrin subunit alpha 2)
- JRKL (JRK like)
- L2HGDH (L-2-hydroxyglutarate dehydrogenase)
- LRRC37A2 (leucine rich repeat containing 37 member A2)
- LY6G5C (lymphocyte antigen 6 family member G5C)
- MAP3K14 (mitogen-activated protein kinase kinase kinase 14)
- MED15 (mediator complex subunit 15)
- MED22 (mediator complex subunit 22)
- MRNIP (MRN complex interacting protein)
- MTA2 (metastasis associated 1 family member 2)
- MYO19 (myosin XIX)
- NT5E (5'-nucleotidase ecto)
- OGFRL1 (opioid growth factor receptor like 1)
- OSMR (oncostatin M receptor)
- PER3 (period circadian regulator 3)
- PIM1 (Pim-1 proto-oncogene, serine/threonine kinase)
- PLCXD1 (phosphatidylinositol specific phospholipase C X domain containing 1)
- PPT2 (palmitoyl-protein thioesterase 2)
- PRKAB2 (protein kinase AMP-activated non-catalytic subunit beta 2)
- PTPRE (protein tyrosine phosphatase receptor type E)
- PXMP4 (peroxisomal membrane protein 4)
- QTRT1 (queuine tRNA-ribosyltransferase catalytic subunit 1)
- RBM42 (RNA binding motif protein 42)
- RHBDF1 (rhomboid 5 homolog 1)
- RNH1 (ribonuclease/angiogenin inhibitor 1)
- RPH3AL (rabphilin 3A like (without C2 domains))
- SALL2 (spalt like transcription factor 2)
- SARS2 (seryl-tRNA synthetase 2, mitochondrial)
- SCAMP5 (secretory carrier membrane protein 5)
- SEZ6L2 (seizure related 6 homolog like 2)
- SH2B3 (SH2B adaptor protein 3)
- SHPK (sedoheptulokinase)
- SLC17A5 (solute carrier family 17 member 5)
- SLC27A6 (solute carrier family 27 member 6)
- SLC35C1 (solute carrier family 35 member C1)
- SLC36A1 (solute carrier family 36 member 1)
- SLC39A4 (solute carrier family 39 member 4)
- SLC9D1 (solute carrier family 9 member D1)
- SPIN1 (spindlin 1)
- STX5 (syntaxin 5)
- SUV39H1 (SUV39H1 histone lysine methyltransferase)
- SUV39H2 (SUV39H2 histone lysine methyltransferase)
- TCTN2 (tectonic family member 2)
- THAP1 (THAP domain containing 1)
- TMEM115 (transmembrane protein 115)
- TMEM254 (transmembrane protein 254)
- TMUB2 (transmembrane and ubiquitin like domain containing 2)
- TNRC6B (trinucleotide repeat containing adaptor 6B)
- TRIM5 (tripartite motif containing 5)
- TRIM66 (tripartite motif containing 66)
- TRPC4AP (transient receptor potential cation channel subfamily C member 4 associated protein)
- USP18 (ubiquitin specific peptidase 18)
- VCPKMT (valosin containing protein lysine methyltransferase)
- WDR4 (WDR4 tRNA N7-guanosine methyltransferase non-catalytic subunit)
- WDR91 (WD repeat domain 91)
- ZC3H3 (zinc finger CCCH-type containing 3)
- ZDHHC24 (zDHHC palmitoyltransferase 24)
- ZNF432 (zinc finger protein 432)
- ZNF492 (zinc finger protein 492)
- ZNF557 (zinc finger protein 557)
- ZNF574 (zinc finger protein 574)
- ZNF669 (zinc finger protein 669)
- ZNF74 (zinc finger protein 74)
- ZSCAN31 (zinc finger and SCAN domain containing 31)
